Organism: Homo sapiens
Source: Enrichr library LINCS L1000 Chem Pert
Set type: genes differentially expressed after treatment with a drug or compound
Resource: https://clue.io/

Up-regulated or higher (39):
- ASRGL1 (asparaginase and isoaspartyl peptidase 1)
- IGHM (immunoglobulin heavy constant mu)
- RNASEH2A (ribonuclease H2 subunit A)
- SPINK2 (serine peptidase inhibitor Kazal type 2)
- ERLIN1 (ER lipid raft associated 1)
- CDHR1 (cadherin related family member 1)
- PLXDC1 (plexin domain containing 1)
- SMC1A (structural maintenance of chromosomes 1A)
- ARID5B (AT-rich interaction domain 5B)
- PDE4DIP (phosphodiesterase 4D interacting protein)
- DICER1 (dicer 1, ribonuclease III)
- NOS3 (nitric oxide synthase 3)
- GYS1 (glycogen synthase 1)
- CRTC3 (CREB regulated transcription coactivator 3)
- DTL (denticleless E3 ubiquitin protein ligase adapter)
- ALDH1A3 (aldehyde dehydrogenase 1 family member A3)
- APOE (apolipoprotein E)
- PTK2B (protein tyrosine kinase 2 beta)
- CRY2 (cryptochrome circadian regulator 2)
- BNC2 (basonuclin zinc finger protein 2)
- CNTN1 (contactin 1)
- HSPH1 (heat shock protein family H (Hsp110) member 1)
- RFX1 (regulatory factor X1)
- CEP104 (centrosomal protein 104)
- FOXC2 (forkhead box C2)
- HSP90B1 (heat shock protein 90 beta family member 1)
- CFH (complement factor H)
- ADH5 (alcohol dehydrogenase 5 (class III), chi polypeptide)
- HNF4G (hepatocyte nuclear factor 4 gamma)
- ISYNA1 (inositol-3-phosphate synthase 1)
- BBS4 (Bardet-Biedl syndrome 4)
- SNCA (synuclein alpha)
- MELK (maternal embryonic leucine zipper kinase)
- ZNF586 (zinc finger protein 586)
- ADCYAP1 (adenylate cyclase activating polypeptide 1)
- VCAM1 (vascular cell adhesion molecule 1)
- C5 (complement C5)
- PHGDH (phosphoglycerate dehydrogenase)
- CTBP2 (C-terminal binding protein 2)

Down-regulated or lower (21):
ADAM17, DTX2, ZNF783, ZNF79, ARMH3, GAP43, EDEM1, CD24, ARFGEF1, ZSCAN12, CYBB, ACAA2, CNOT4, DLEC1, ZNHIT6, CSTF1, ANKRD12, COPZ1, ZSCAN16, ZNHIT3, ZNHIT2

Gene list: CPC020 PC3 24H-BRD-K16533489-10.0
